Organism: Homo sapiens
Source: Enrichr library L1000 Kinase and GPCR Perturbations
Set type: genes differentially expressed after knockdown, knockout, mutation or overexpression of the named gene
Resource: https://clue.io/

Up-regulated or higher (300):
AVPR1B, KCNN1, RPL27, TCAP, ESR2, TIAM2, FAM204A, TMEM74B, GGTLC2, DOP1A, TRIM26, EDA2R, TNFSF9, H3-4, ELL, OR10H3, CRYBG3, TLL1, FOXO1, MYO15A, REM1, HPS1, SPO11, MGC2889, ATP5PB,
ARHGEF26, RARS2, RANBP1, BICRA, KRTAP2-4, RAPGEF1, LINC00115, CLEC4E, GFM1, OR3A2, TRIL, ASCL3, ASF1A, KIF25, POLR1HASP, SUPT6H, SLC25A30, CD22, SLC12A9, RPS17, DCHS2, NIPBL, DOCK6, OR7E19P, UBA6,
ITIH3, PRR11, KIF3B, RRP12, PFDN6, LINC01558, MTMR10, LOC441601, NOP53, TAS2R1, PCCA, IL1A, SLC24A1, POU5F1B, RNF185, LCN1, ZBTB33, OLAH, USE1, FDXR, TP53I11, ZNF391, C2CD3, FAAP24, OR2F2,
POU3F1, FBXO4, TUBB2A, LAGE3, DDIT3, CHRNA2, PSG11, KRT19P2, RPL30, ZBTB40, ARMH3, RAD51B, PCDHA2, GEMIN7, RIMS2, CHRNB3, POU4F3, ATAT1, CETN1, FRMD4A, KPLCE, DPP3, FAM76A, ZFC3H1, MBNL2,
RPA4, RAD54B, EMX1, NSUN7, PI4K2A, CAMTA2, HRH4, COL4A4, NUP88, TF, DIS3, HRH2, CBX8, RPS13, FOXJ1, ANKRD6, ZNF528, SRCAP, CIITA, CEBPD, PSG7, SLC5A4, SERPINB3, LINC00328, FOXH1,
GNB5, RGS6, OSBP, CARF, SLC22A7, FUT5, GUCY2F, INTS3, CDC40, AP4E1, HMGXB3, IFNA17, ASH1L, PSMD11, TRMU, OBP2A, RPL32, PROZ, TAS2R13, ZNF318, OR5I1, RAD50, APOA1, PMFBP1, SLC43A1,
MTUS2, RNF32, RPGRIP1L, ZMIZ2, DLGAP4, TAF12, GPR157, TRMT9B, MAP3K20, GPSM3, HTR5A, PCDHB13, ALG13, TTTY2, POU4F2, TRPV5, MZF1, MC5R, RPL34, TDRD1, GRIP2, GPLD1, RBFA, SYT17, DDA1,
CACNA1G, SYT12, NEU2, GAR1, TFIP11, OR7E24, RAB17, RPL23A, B3GNT4, SH2B3, CRHR2, ERMAP, MAS1, PTPN1, ULBP1, CD101, MMP15, RPAIN, ELAVL2, STAR, ZNF787, RPL28, PRPH2, WDR62, NYX,
HPS6, CACNA1S, RAX, HDAC3, PDE1C, FAM153A, RBM17, PKDREJ, CEBPB, USP29, DYRK1B, DNAH3, KCNA10, ZFTA, SLC6A1, SLC7A2, GNL3LP1, FCGR1A, CDH8, GREB1, POM121, FUT2, SERPINF2, AGBL3, CCNE2,
MXD3, BBC3, FLJ20712, TUBA8, INE1, MEP1B, PTCD3, XPO4, RAD21L1, ARB2A, DRD5, NEUROD6, SAYSD1, RRN3P1, FEZ2, ZNF354A, ZBTB22, RPS3A, H2AC4, NEURL1, OR1D2, LCOR, CDH3, ZNF480, MRM3,
CCDC33, SYT13, SUGP1, MAML3, PTPRN2, LARP7, TRADD, RNF40, RHBG, ATP6V1F, PLCG2, MLST8, THAP9, COX6A2, HLA-DRA, CTSZ, GFRA4, DTYMK, CCS, MDM2, GNG7, GPATCH2, GFER, GRIN2C, KLHDC10,
HSD17B2, CFAP46, ARFIP1, ATG10, GPX5, MED27, NDOR1, RPL13, NOX3, RNASEL, SMIM2, LOC441204, PAX4, EXOSC5, GPS1, KCNK13, RASAL2, DRD2, IKBKB, NBR2, DCUN1D2, CRYBB3, PCNP, LOC100134713, ARHGEF15

Down-regulated or lower (300):
ADAM19, LZTS1, MTCL2, MLH1, CTRB2, PAM, NME1, CNKSR2, TRIM21, ADAMTSL3, FAM3A, NAA38, GFOD3P, SH3TC2, RPN1, ERGIC3, LZTS3, WRN, DNM2, NPY2R, SMAD9, HSD17B3, MOS, CD247, POLDIP3,
RCAN3, CAND2, RTP4, SCAF11, LEP, TROAP, TUBG2, MAGEF1, MMRN1, STRADA, CLIC4, TPI1, C11orf58, CAPN10, SOD2, PIM2, CCN1, WDR11, MADD, ATP2B3, TMED10, CHRNE, NDUFAF5, CDYL, MRPL19,
SF3B4, BCAP31, ASAP3, UBE4A, ATP8B2, MYO1B, TSR2, HABP4, EEF1AKMT2, CBY1, SQSTM1, IFNB1, APPBP2, GSTT4, CKAP5, FOLH1, SLC11A2, NKTR, R3HDM1, KIF1C, USP11, TRAPPC4, PSMB10, IGHMBP2, MATK,
PRMT2, CLUL1, ALDH2, KIR2DS1, SLC5A5, PSMD4, ZMYM4, DNM1, SLC8A1, TNF, CLDN16, TCF25, PTTG3P, OTOF, KCNAB2, LRRC8B, CMTR1, CAMKMT, PREB, PIAS3, MROH9, TMCO1, CELSR3, KPNA2, CRIM1,
CT55, UNC119B, LMAN1, LSM14A, RALGAPA1, CMA1, CKAP4, APOBEC3C, MXRA5, ME3, CPLANE1, ST3GAL2, RANGAP1, AASDHPPT, REEP5, MIA2, UBE3B, GPN2, GTPBP1, GCLM, CELA2A, CRELD1, ADAM20, GAB1, TOP1,
GAS2L1, MINAR1, MAGED1, ARHGAP1, BCL2L10, TTLL12, C12orf43, SP140L, DCAF8, DDX43, POLR3F, SLIT2, FBXL2, CRTAM, SLC67A2, SEMA4G, RXFP3, NCLN, KIR2DL2, ATG16L1, BCAP29, VCL, SLC33A1, KDM3B, SLC25A23,
ACHE, ACAP1, ACTR1B, ELP6, TYMP, FSCN3, CTSW, PPT2, STK38, MYD88, ASPHD1, PMEPA1, USP5, B4GALNT1, USP25, ARHGEF12, ACVR1B, SUPT7L, PGAM2, RNPEPL1, POLR2L, SLC61A1, HS3ST3B1, CALD1, RBFOX1,
AAK1, TBXAS1, SETD2, ATXN7L1, ZMAT4, CEP76, FDPS, RHBDD3, GNAO1, LSS, CSNK1G2, DHCR7, HTR1F, PHACTR4, VPS4A, FSTL1, FOXM1, GINS3, ITPKC, KIR2DL4, WIPI2, FADS3, THRB, OR1F2P, NR2C1,
TNP1, DHCR24, NTM, ST3GAL4, DDX31, BSN, POLG, CAPZB, FXN, RUSF1, SEM1, TMEM222, LHX5, SLC9A5, RNF38, ATP6V0D1, CARD10, MYH9, TRAFD1, DICER1, MLEC, N4BP1, KPNA6, TM2D1, CDK2AP1,
NPC1L1, NIN, CPLX2, KRT3, NISCH, SLC16A5, CDK13, EMID1, CDR2L, EMILIN1, ERBB3, SCLY, IL21R, AP4S1, PLA2G2E, SOCS3, CASR, MYH13, EFS, SP4, DVL3, FAM149B1, CDC6, PIGZ, MLL4,
COL14A1, RBM15B, PEMT, THY1, HDGF, HRAS, SOS2, PPP1R12A, ZNF639, CEP112, KCNMA1, BLVRA, GNG10, FTH1P5, HMGB1, MUC6, CRYGC, SMC1A, SLC9A7, TOLLIP, C22orf31, NAA80, TPM1, CDH16, SLC12A8,
TM2D3, MROH7, RDH8, DHTKD1, PSD4, VPS54, TMEM238L, OGG1, XCR1, CORO7, RUNX2, SETMAR, SLC9A1, TAPBP, RYK, KLF15, RNF2, HAND2-AS1, BHLHE41, EXD3, PCYT1A, NXN, CHST10, TBX21, FBXO41

Gene list: CHRM1 knockdown 96h HA1E
